Organism: Homo sapiens
Source: Enrichr library LINCS L1000 Chem Pert
Set type: genes differentially expressed after treatment with a drug or compound
Resource: https://clue.io/

Up-regulated or higher (43):
ABHD2, ADRA1A, AFF1, ANK1, ANKRD12, APBA1, ARRB2, ASGR2, BCAT2, BCR, BRCA2, CACNA1I, CASKIN2, CASP1, CCR1, CD81, CLN3, CORO1A, DBH, DSP, DTL, DYNC1LI2, ELK4, EMC7, ERG,
ESR1, H2AC11, HHLA1, HSPH1, IFNA2, IL13RA1, IL16, INTS3, MCM3, NR0B1, NR0B2, OR10J1, PHKB, PLS1, PPARG, PRB1, PTK2B, RANBP3

Down-regulated or lower (17):
BHMT2, TAF1A, KIF18B, APOBEC3A, RECK, RAD50, ATRAID, ITGB3BP, OPLAH, MAPKAPK2, CYP1A2, RARB, BAIAP2, PTPN21, ATP6V0C, KRIT1, NUS1P3

Set: CPC011 PC3 6H-formoterol-10.0
